Gene list: TTLL5
Species: Homo sapiens
Database: Harmonizome dataset CM4AI KOLF21J CRISPRi Gene Perturbation Atlas
Description: tubulin tyrosine ligase-like family member 5. This gene encodes a member of the tubulin tyrosine ligase like protein family. This protein interacts with two glucocorticoid receptor coactivators, transcriptional intermediary factor 2 and steroid receptor coactivator 1. This protein may function as a coregulator of glucocorticoid receptor mediated gene induction and repression. This protein may also function as an alpha tubulin polyglutamylase.[provided by RefSeq, Feb 2010] (NCBI Entrez Gene Database, 23093)
Set type: gene perturbation
Association: gene-gene perturbation associations by differential expression of gene A following perturbation of gene B
Measurement: gene expression by RNA-seq

Increased expression (233):
ITGA8 MBIP P2RX3 NLRP7 CXorf65 GJA10 CFAP45 SAMD15 CXCL2 LY96 CASS4 HCLS1 B3GNT9 OR2F1 ITIH6 CFAP144 TTC22 EBF2 HTR6 S100A1 RBP4 STMND1 KRT20 VWC2L LRRC55
ZNF467 CLEC12A RXFP2 CTRC IGFL3 CD19 SPINK1 TNNI1 DGAT2L6 TRPV6 PAX9 CPB1 CPLX3 SIRAL2 TREML1 OXT LGALS4 CRYAA RNF39 RGPD4 NCKAP1L CYP4F12 FAM90A1 ADH1B SSTR3
TNFSF10 C19orf67 GIMAP2 SPINT3 OTUD6A RXRB NKAPL CIMIP2A GPR35 MYH4 BNC1 FMO1 CEACAM8 KLHDC7B TEDDM1 WDR64 TSPAN1 CCER2 HBG2 AVPR1B SPATA31H1 PNMA6F CPNE8-AS1 DEFB109B PRRT1B
EZHIP DERPC TLE7 SELP C11orf21 C15orf62 OR56B2 PTGDR2 C4orf17 DMPK PCDHA2 OR5H2 DNMT3L FPR1 AKAP3 DAO C3orf80 HAPLN2 ARL14EPL TUBA4B LRRN4CL CSF3 GPR84 BLNK NR0B1
GJD3 TLR4 ABCC3 FAM9B KCNV1 IGFBP5 ZNF541 KCNA1 CSTA LGALS16 RESP18 ADORA3 AQP9 FNDC1 A3GALT2 FZD1 RUFY4 IFNL4 GAS2L2 GABRD NGB GP1BB KCNA7 S100Z DCT
P2RX6 TG P2RX2 CRYBA1 ITGB3 LRRK2 FBXL22 TBX1 RGCC TEX19 FAM177B SPINK9 CLEC4D IRGM PRTN3 LMOD2 ANKRD55 TEKT1 ACTR3C POTEJ DDX53 TAS2R41 BANF2 C5orf46 ITGAL
KIF19 HRCT1 SPINT4 IRX5 ISLR2 RASGRF1 NPR3 CCDC70 CXorf58 RNF224 NPAS4 NKPD1 CNR2 ITPKA ADRA1B PPEF1 RGL4 RAMACL SLC5A5 DERA UBR7 BRDT CEP76 CHST1 DNPEP
NBPF12 IMP4 TTLL3 HACD3 PARP11 LGMN CNNM3 CPLANE2 COA5 TRIT1 SUCLG1 HSP90AA1 GGCT P3H2 FZD6 C7orf57 DRD4 EFR3A ZFP69 GPR34 SORBS2 DIAPH2 RGL1 BEX5 ATP5F1B
UBTD2 ECH1 CACNG7 TPX2 SAP30BP ATP6V0B ATP5PD TFAP4 FAM86B2 SYT12 SPP1 UBLCP1 C1orf54 SDF4 NAV2 CAMK2N1 CEBPB TMEM9B DCTPP1 SMIM3 FPGT TAF1C TEX30 NEO1 CLCN3
HAUS6 HSDL1 CXXC1 RYK NDN HSD17B12 DSCAM EPC2

Decreased expression (121):
- ADAT3 (adenosine deaminase tRNA specific 3)
- KCNK2 (potassium two pore domain channel subfamily K member 2)
- CNTD1 (cyclin N-terminal domain containing 1)
- PNMA8C (PNMA family member 8C)
- MADCAM1 (mucosal vascular addressin cell adhesion molecule 1)
- H4C13 (H4 clustered histone 13)
- RERGL (RERG like)
- FER1L6 (fer-1 like family member 6)
- CALCA (calcitonin related polypeptide alpha)
- TMEM233 (transmembrane protein 233)
- STAB1 (stabilin 1)
- APOB (apolipoprotein B)
- TPTE (transmembrane phosphatase with tensin homology)
- TOMM20L (translocase of outer mitochondrial membrane 20 like)
- A1CF (APOBEC1 complementation factor)
- CRYGS (crystallin gamma S)
- B3GNT8 (UDP-GlcNAc:betaGal beta-1,3-N-acetylglucosaminyltransferase 8)
- TTLL9 (tubulin tyrosine ligase like 9)
- RDH16 (retinol dehydrogenase 16)
- MITD1 (microtubule interacting and trafficking domain containing 1)
- AOC1 (amine oxidase copper containing 1)
- TNMD (tenomodulin)
- CYP3A43 (cytochrome P450 family 3 subfamily A member 43)
- GZMM (granzyme M)
- GLUD2 (glutamate dehydrogenase 2)
- CFAP119 (cilia and flagella associated protein 119)
- ALOXE3 (arachidonate epidermal lipoxygenase 3)
- PXDC1 (PX domain containing 1)
- MDC1 (mediator of DNA damage checkpoint 1)
- C20orf204 (chromosome 20 open reading frame 204)
- ALDH5A1 (aldehyde dehydrogenase 5 family member A1)
- CHCT1 (CHD1 helical C-terminal domain containing 1)
- CCN3 (cellular communication network factor 3)
- SERF1A (small EDRK-rich factor 1A)
- HPD (4-hydroxyphenylpyruvate dioxygenase)
- TSLP (thymic stromal lymphopoietin)
- CDC42EP5 (CDC42 effector protein 5)
- KCNF1 (potassium voltage-gated channel modifier subfamily F member 1)
- THSD8 (thrombospondin type 1 domain containing 8)
- PCDHAC1 (protocadherin alpha subfamily C, 1)
- MX2 (MX dynamin like GTPase 2)
- WDR37 (WD repeat domain 37)
- PRLR (prolactin receptor)
- NRG2 (neuregulin 2)
- PIWIL4 (piwi like RNA-mediated gene silencing 4)
- GJA1 (gap junction protein alpha 1)
- SENP5 (SUMO specific peptidase 5)
- TMEM129 (transmembrane protein 129, E3 ubiquitin ligase)
- ZC3HAV1 (zinc finger CCCH-type containing, antiviral 1)
- TMEM177 (transmembrane protein 177)
- ZNF454 (zinc finger protein 454)
- ATP6V0A4 (ATPase H+ transporting V0 subunit a4)
- SLC26A7 (solute carrier family 26 member 7)
- METTL24 (methyltransferase like 24)
- TMEM215 (transmembrane protein 215)
- CYP2C18 (cytochrome P450 family 2 subfamily C member 18)
- ADRA2B (adrenoceptor alpha 2B)
- LYG2 (lysozyme g2)
- LRRC69 (leucine rich repeat containing 69)
- PI4K2B (phosphatidylinositol 4-kinase type 2 beta)
- HEMK2 (HemK methyltransferase 2, ETF1 glutamine and histone H4 lysine)
- NBAS (NBAS subunit of NRZ tethering complex)
- PDCD4 (programmed cell death 4)
- C5orf58 (chromosome 5 open reading frame 58)
- ALPK2 (alpha kinase 2)
- TTLL5 (tubulin tyrosine ligase like 5)
- RANBP6 (RAN binding protein 6)
- KCNJ3 (potassium inwardly rectifying channel subfamily J member 3)
- NDUFAF8 (NADH:ubiquinone oxidoreductase complex assembly factor 8)
- RCBTB2 (RCC1 and BTB domain containing protein 2)
- DHTKD1 (dehydrogenase E1 and transketolase domain containing 1)
- NPL (N-acetylneuraminate pyruvate lyase)
- FHIP2A (FHF complex subunit HOOK interacting protein 2A)
- TAF13 (TATA-box binding protein associated factor 13)
- C2CD2L (C2CD2 like)
- ADGRF3 (adhesion G protein-coupled receptor F3)
- YPEL4 (yippee like 4)
- DNAI2 (dynein axonemal intermediate chain 2)
- RUVBL2 (RuvB like AAA ATPase 2)
- WWC1 (WW and C2 domain containing 1)
- RGPD1 (RANBP2 like and GRIP domain containing 1)
- LHCGR (luteinizing hormone/choriogonadotropin receptor)
- HERC2 (HECT and RLD domain containing E3 ubiquitin protein ligase 2)
- TRIM36 (tripartite motif containing 36)
- SULT4A1 (sulfotransferase family 4A member 1)
- HTR2B (5-hydroxytryptamine receptor 2B)
- ZNF71 (zinc finger protein 71)
- GP1BA (glycoprotein Ib platelet subunit alpha)
- LYSMD1 (LysM domain containing 1)
- SRGAP2B (SLIT-ROBO Rho GTPase activating protein 2B)
- SMG5 (SMG5 nonsense mediated mRNA decay factor)
- LTBR (lymphotoxin beta receptor)
- MPZL2 (myelin protein zero like 2)
- TWSG1 (twisted gastrulation BMP signaling modulator 1)
- STAT6 (signal transducer and activator of transcription 6)
- NUDT11 (nudix hydrolase 11)
- H3C1 (H3 clustered histone 1)
- NPR1 (natriuretic peptide receptor 1)
- THSD7B (thrombospondin type 1 domain containing 7B)
- PUS7 (pseudouridine synthase 7)
- AGPAT2 (1-acylglycerol-3-phosphate O-acyltransferase 2)
- RAB5B (RAB5B, member RAS oncogene family)
- IL18BP (interleukin 18 binding protein)
- TICAM2 (TIR domain containing adaptor molecule 2)
- IFTAP (intraflagellar transport associated protein)
- RNF6 (ring finger protein 6)
- ACOT9 (acyl-CoA thioesterase 9)
- TTYH1 (tweety family member 1)
- ILDR1 (immunoglobulin like domain containing receptor 1)
- ST7 (suppression of tumorigenicity 7)
- MAP2 (microtubule associated protein 2)
- LONP2 (lon peptidase 2, peroxisomal)
- CITED4 (Cbp/p300 interacting transactivator with ED-rich tail 4)
- PRKX (protein kinase cAMP-dependent X-linked catalytic subunit)
- FGFR1 (fibroblast growth factor receptor 1)
- MARK1 (microtubule affinity regulating kinase 1)
- ARMC9 (armadillo repeat containing 9)
- SEC14L4 (SEC14 like lipid binding 4)
- MCOLN2 (mucolipin TRP cation channel 2)
- ITPK1 (inositol-tetrakisphosphate 1-kinase)
- ZFYVE21 (zinc finger FYVE-type containing 21)
